Silenced gene: KPNB1
Species: Homo sapiens
Database: CM4AI KOLF21J CRISPRi Gene Perturbation Atlas, Harmonizome

Up-regulated genes (307):
ABHD14B, ACAP3, ACSL6, ACTR1B, ADAMTS20, ADAMTSL1, ADAMTSL4, ADRA1D, ADTRP, AGXT2, AHSP, ALDH1L1, ALDH4A1, ALLC, ALPK2, ANO3, ANXA9, APBA1, APLN, APOBEC3H, APOL1, ARHGEF5, ARID5A, ARRDC2, ASB15,
ASIC4, AZU1, B3GNT4, BAALC, BGN, BMI1, BPIFB1, BRCC3, BRD3OS, BTG4, C12orf60, C16orf54, C19orf47, C1orf141, C1QTNF1, C2CD4D, C6orf58, C7orf25, C8orf90, CC2D1B, CCDC160, CCDC39, CCL2, CCNO, CD164L2,
CD177, CDKN1A, CELF4, CEP95, CFAP70, CHCHD4, CKMT2, CLCN3, CLEC14A, CNDP1, CNKSR1, CNTN5, COL15A1, CORO6, COX17, COX8C, CPSF1, CSRNP1, CSRP3, CTBS, CTDNEP1, CYP19A1, CYP2B6, CYP46A1, DAW1,
DENND6B, DISP2, DKK3, DUSP1, DUSP13B, DYRK4, EBF1, EBF2, ECE2, EDDM13, EDEM1, EEF1A1, EFHC1, EFHC2, ENKUR, EPHB2, EPN2, FABP6, FAM153A, FAM181B, FAM217A, FAM86B1, FAR1, FBP2, FBRSL1,
FBXL3, FCGBP, FITM2, FKBPL, FMO2, FMO5, FOS, FPR3, FRRS1L, FZD9, GAL3ST1, GATA4, GCNT7, GFAP, GNRHR, GOLGA8T, GP6, GPATCH4, GPNMB, GPR142, GPR171, GPR78, GPR82, GRAMD2A, GTF2IRD2,
H2BC26, H4C4, HAPLN4, HDGFL2, HHIPL1, HNRNPUL2, HROB, HSF4, HSH2D, IDNK, IDS, IGSF10, INAFM1, INKA1, INPP4B, IQCN, ISM1, ITGA4, JCAD, KBTBD12, KCNC1, KCND1, KCNH1, KCNJ1, KCNJ10,
KCNK13, KCTD21, KIFC3, KLF9, KLHL21, LANCL3, LCA5L, LCN15, LGALS7B, LIX1L, LRRC55, LRRC63, LYRM2, MADCAM1, MAPRE3, MEDAG, MFNG, MLH1, MLKL, MROH8, MRPL15, MUC22, MUSTN1, MYH15, MYO16,
NACC2, NALF2, NDST2, NDUFS1, NEMP2, NME8, NMI, NOS1, NOS2, NPHP1, NPIPA2, NPIPB6, NPTXR, NRP1, NTNG2, NUDT14, NUTM2E, OCEL1, OGDHL, OR10AG1, ORC6, OTOP2, OTUB2, PARM1, PCDH19,
PCDHA1, PCDHGB2, PCGF1, PDE1C, PEX10, PFKP, PGLYRP1, PHETA2, PIP4K2A, PLAT, PLCD3, PLCD4, PLEKHD1, PNMA8A, POU3F4, PPP1R37, PRDM1, PRDM16, PRODH, PSTPIP1, PTGS1, PTPRB, PVR, PXDNL, RAB24,
RAB27B, RAI1, RBP5, RDH11, RFX4, RMDN2, RNF128, RNF212B, ROGDI, RUMY4, SAXO5, SENP8, SGCZ, SGSH, SHISA7, SIX6, SKAP1, SLC14A2, SLC36A2, SLC36A3, SLC5A4, SLC5A5, SLC6A18, SMIM1, SNX22,
SOAT2, SPATA16, SPN, STAC3, STKLD1, SYCP3, SYT10, SYT4, TCP11L1, TEF, TEKT5, TFAP2E, TFR2, THEM6, TIGD5, TMC8, TMEM139, TMEM198, TMEM25, TMEM31, TMEM45B, TMSB15C, TNF, TNFRSF1B, TOE1,
TOX2, TRIL, TRIM61, TXNL4B, UBE4A, USF1, USH1G, USP6, VCPIP1, VSTM2A, VWA2, WDR81, ZBTB12, ZBTB7C, ZCCHC18, ZMAT1, ZNF224, ZNF227, ZNF230, ZNF284, ZNF296, ZNF385C, ZNF442, ZNF497, ZNF526,
ZNF563, ZNF570, ZNF599, ZNF699, ZNF816, ZSCAN23, ZSWIM1
